Organism: Homo sapiens
Source: Enrichr library L1000 Kinase and GPCR Perturbations
Set type: genes differentially expressed after knockdown, knockout, mutation or overexpression of the named gene
Resource: https://clue.io/

Up-regulated or higher (300):
ABCC9, ADARB2, ADGRB3, ADGRG3, ADRA1A, AGFG2, ANKRD26, AP2A2, APBA1, APOE, ARHGAP24, ARHGEF1, ARHGEF12, ASIC1, ASTN2, ATF7, AVPR1A, B3GALT1, BCAN, BCL2, BICDL1, BTF3, BTRC, C13ORF41, CACNA1G,
CALU, CAPN1, CAPN10, CAPN6, CASKIN2, CCT8, CDC14B, CDK10, CDK13, CDK5R1, CDKL3, CEP104, CHRNB3, CHRNE, CHST3, CMA1, CNTN6, COL19A1, CRX, CSF2, CTAGE11P, DAB1, DDR1-DT, DENND3, DHDDS,
DISC1, DRD3, DSCAM, DUSP7, DYRK1A, ECE2, EDA, EDA2R, EEF1A1, EEF1E1, EIF3F, EIF4E2, EIF4EBP1, ELAVL2, ELK4, ELL2, EPO, EVC, EXOG, EXTL1, F2RL2, F2RL3, FAM86C1P, FAT1, FBLN2,
FBXO22, FBXW4P1, FRAS1, FUT9, GABARAPL3, GABPA, GABRB2, GAN, GART, GAST, GDNF, GFUS, GPC1, GPR153, GPR45, GPR50, GRTP1, GTPBP10, H2AC15, HAP1, HCAR3, HERC2P3, HLA-DRB6, HMGN1, HNF4A,
HNRNPUL1, HOXA2, HRK, HS3ST3B1, HSD3B1, HSPB1, HTRA2, HUNK, IBA57, IDUA, IFNW1, IGLV6-57, IKBKB, IL1B, IL1RN, IL36R, INTS3, IPPK, IRF2BP1, IRGQ, IST1, JMJD7, KCNA5, KCNC2, KCND1,
KCNJ5, KIR3DS1, KLHL29, LGI2, LHCGR, LIM2, LINC01565, LMTK2, LOC100130331, LOC100130354, LOC100130741, LPAR2, LPAR4, LRRC37BP1, LSAMP, LUZP2, MAEA, MAK16, MAL, MAP3K20, MAPK8IP3, MASP1, MCF2, MCM3AP, MDM2,
METTL2B, METTL8, MKLN1, MKRN2, MLLT10, MMP27, MRPS18C, MTRF1, NBR2, NCK1, NCOR2, NET1, NEU2, NEUROG3, NFKBIA, NLRP3, NOL10, NOL9, NOP14, NPFFR1, NPR2, NRF1, NRL, NUDT7, NUFIP1,
NUS1P3, NXF1, OMG, OPRL1, OR10H1, OR12D2, OR7E19P, PAPPA, PCDHGA3, PCDHGC3, PCSK7, PDE11A, PDE6H, PDHX, PDZD7, PDZRN4, PFKL, PGS1, PIDD1, PIK3R4, PKNOX1, PLEKHF1, PLOD3, PMCHL1, PMS2P3,
PMS2P4, PNPLA2, POFUT2, POLR2A, POU3F1, POU5F1P3, POU6F1, PPARA, PPP4R4, PRDM9, PREX2, PRKAR1B, PROZ, PRSS53, PSMD9, PTPN4, PUS7L, PWP2, RAB1A, RAB6B, RAP1GAP, RARS2, RBM26, RCHY1, RIOK2,
RND2, RORB, RPL24, RPLP1, RSU1, RUNX1, SCAMP4, SCAND2P, SCIN, SCTR, SCUBE3, SDK2, SENP3, SETD4, SHH, SLC12A4, SLC13A4, SLC22A17, SLC22A2, SLC25A13, SLC30A4, SLC38A3, SLC38A7, SMAD3, SMAD9,
SMG5, SMG6, SMNDC1, SNRNP70, SON, SOX4, SP3P, SPP1, SPPL2B, SPTBN5, ST8SIA1, STAM2, SUPT20H, TAL1, TBKBP1, TBX5, TDRD3, TGM4, TLL2, TMEM151B, TMEM209, TMEM238L, TNK2, TNS1, TP63,
TRAK1, TRIM10, TRIM29, TRIP6, TRPC3, TRPC7, TRPV4, TULP1, ULK4, UST, VAC14, VAX2, VPS26A, WASL, WDR59, XYLT2, ZCCHC4, ZFR2, ZHX3, ZKSCAN5, ZNF276, ZNF385D, ZNF576, ZNF613, ZNF75D

Down-regulated or lower (300):
ABCB7, ABCD1, ACKR2, ACOT9, ACSM1, ACTL7A, ADAM3A, ADCY10, ADRB1, AGAP2, AGGF1, AKAP3, AKAP5, AKT1, AMBN, AMOT, ARHGAP26, ARHGAP28, ASIC3, ATP2B3, ATP6V1D, B3GALT5, BCO1, BDH1, BLVRA,
BRCA1, C3orf36, CACNA1S, CACNB1, CACNG3, CAMK2B, CAMKK2, CAMTA1, CCAR2, CCDC134, CCDC177, CCDC82, CCKAR, CD84, CDC14A, CDX4, CENPM, CEP135, CFAP46, CHRD, CIITA, CLCN4, CLSPN, CMKLR1, CNDP2,
CPLX2, CRHR1, CRTAM, CRYGA, DDO, DGKB, DHRS7, DIO3, DNMT1, DPY19L1, DSCC1, DUSP21, EDDM3A, EFCAB6, EML3, ENOX2, ERAP1, ERCC4, EVI5, FBXO24, FBXO4, FBXW10B, FGF3, FSTL4, GABPB1-IT1,
GABRD, GAD2, GDF9, GHSR, GIPR, GLRA1, GOLGA1, GPR12, GPR6, GPX5, GRIN2B, GUCA1A, H2BC15, HAUS5, HCCS, HCG4B, HCN4, HDAC6, HFE, HGFAC, HRH3, HTR1B, HTR1D, HTR2C, ICOSLG,
IFT38, IGHG1, IGKV1D-8, IL3, IMPG1, IPO9, IQCK, ITPK1, KAT6A, KCNA10, KCNA2, KCNA4, KCNJ4, KIAA0509, KIF24, KIF25-AS1, KIF4A, KLHL18, KLHL35, KMT2D, KRT19P2, KRT35, KRT36, KRT38, KRT84,
KRTAP1-3, KTN1, LBR, LBX1, LDB3, LILRA5, LINC00588, LOC100093698, LOC100129250, LOC100287483, LOC220077, LOC400084, LOC730227, LOC79999, LPGAT1, MAG, MAP2K7, MAPRE3, MAS1, MCPH1, MED14, MID2, MIP, MMP24, MOGAT2,
MPIG6B, MPL, MRPL19, MSL3, MTFR1, MTHFR, MTMR8, MTNR1B, MYRF, NCLN, NDST3, NDUFAF5, NEURL1, NPVF, NR2E1, NSD1, NSMAF, NUBP1, OCM2, OGFOD3, ONECUT2, OPRM1, OR10C1, OR10H2, OR10J1,
OR2F2, OR2J2, OR2J3, OR3A1, OR3A2, PAFAH1B1, PAPOLB, PBOV1, PCDHA10, PCDHGB6, PDE10A, PDHA2, PDX1, PHEX, PHF2, PHKA2, PIGN, PIN4, PLAAT2, PLXNC1, PLXND1, POLD4, POU3F3, PPFIA4, PPP1R2C,
PPP1R3A, PRKACG, PRKCG, PRKN, PRO2964, PRPS1L1, PSMB8, PSMC1, PSMD4, PSME2, PTPRJ, PYHIN1, RAB3GAP2, RAB9BP1, RAD51C, RALGAPA1, RASGRF1, RASSF9, RBMY2FP, RECQL5, RFX3, RGS11, RIBC2, RMND5B, RPL41,
RPL7A, RPS29, RPSA, RS1, SAT1, SCCPDH, SCN2B, SCNN1G, SEC14L3, SIGLEC7, SIGLEC9, SLC18A1, SLC28A2, SLC49A3, SLC6A16, SLC8A2, SOX30, SP100, SP4, SPATA6L, SPICE1, SPIDR, SRY, SSNA1, ST8SIA2,
STXBP3, TACR1, TBL1Y, TBX19, TBX2, TCN2, TCP10L, TCP10L3, TDRKH, TEDC2, TEF, TEX41, TFDP3, TIMELESS, TMCO6, TMSB10, TNNI3K, TOP3A, TRAFD1, TRD, TREX1, TRIM21, TRIP11, TRPM1, TSKS,
TSSK1B, TUBAL3, UBE2L6, UBQLN3, UBR2, UCP3, USP29, UTS2, VDR, WDR62, XCR1, YWHAH-AS1, YY2, ZIC4, ZNF154, ZNF197, ZNF200, ZNF205-AS1, ZNF235, ZNF280B, ZNF440, ZNF518A, ZNF609, ZNF771, ZNF780B

Gene set: STK11 knockdown 96h A375
